# CPC001 HA1E 24H-tms-10.0

Organism: Homo sapiens
Source: Enrichr library LINCS L1000 Chem Pert
Set type: genes differentially expressed after treatment with a drug or compound
Resource: https://clue.io/

Up-regulated or higher (42):
- ACOX1 (acyl-CoA oxidase 1)
- APAF1 (apoptotic peptidase activating factor 1)
- APOE (apolipoprotein E)
- APOOL (apolipoprotein O like)
- ARL4A (ARF like GTPase 4A)
- ATXN2L (ataxin 2 like)
- BCR (BCR activator of RhoGEF and GTPase)
- BMP3 (bone morphogenetic protein 3)
- BMP7 (bone morphogenetic protein 7)
- BUB1B (BUB1 mitotic checkpoint serine/threonine kinase B)
- C6orf62 (chromosome 6 open reading frame 62)
- CCHCR1 (coiled-coil alpha-helical rod protein 1)
- CD58 (CD58 molecule)
- CLASP2 (cytoplasmic linker associated protein 2)
- CTF1 (cardiotrophin 1)
- DTL (denticleless E3 ubiquitin protein ligase adapter)
- ELP4 (elongator acetyltransferase complex subunit 4)
- FRS2 (fibroblast growth factor receptor substrate 2)
- GGT1 (gamma-glutamyltransferase 1)
- GZMK (granzyme K)
- IGF1R (insulin like growth factor 1 receptor)
- IPO13 (importin 13)
- NRAS (NRAS proto-oncogene, GTPase)
- PIMREG (PICALM interacting mitotic regulator)
- POLR1HASP (POLR1H antisense, pseudogene)
- PTPRF (protein tyrosine phosphatase receptor type F)
- SMC4 (structural maintenance of chromosomes 4)
- STXBP1 (syntaxin binding protein 1)
- SYK (spleen associated tyrosine kinase)
- TMEM50A (transmembrane protein 50A)
- TNFRSF25 (TNF receptor superfamily member 25)
- ZNF10 (zinc finger protein 10)
- ZNF821 (zinc finger protein 821)
- ZNF839 (zinc finger protein 839)
- ZNF84 (zinc finger protein 84)
- ZNHIT1 (zinc finger HIT-type containing 1)
- ZNRF4 (zinc and ring finger 4)
- ZP2 (zona pellucida glycoprotein 2)
- ZPBP (zona pellucida binding protein)
- ZRSR2 (zinc finger CCCH-type, RNA binding motif and serine/arginine rich 2)
- ZZEF1 (zinc finger ZZ-type and EF-hand domain containing 1)
- ZZZ3 (zinc finger ZZ-type containing 3)

Down-regulated or lower (65):
BCLAF1, IL12A, CTDP1, GNG5, DSP, PODXL, PLXDC1, IQCH, TSKU, FBXW10B, B9D2, ERC2, ID4, LMF2, ELK4, NAV2, MAP4K5, SLC22A1, HHEX, SLC29A1, XBP1, IDH2, GABPB1, CRYGC, GCAT,
NOTCH1, ZXDB, SIKE1, CRYGB, STAMBP, LARP1, SERPINB3, OPRPN, CARMIL1, PSMD9, PLXNA1, SSTR3, RNASEH2A, FNDC4, TAPBPL, INPP5B, KLK13, SLC38A7, NR3C1, BEX4, NTRK2, EGOT, ENPP1, KLHL20, PPIC,
ZWILCH, DNAH17, CYSLTR2, TRIM13, CDC14B, WASHC4, KIAA0509, NRP2, NOX1, IDUA, AK2, SLC5A6, ZXDC, KRAS, NPAS2
